Gene set: Travoprost
Species: Homo sapiens
Database: Enrichr library LINCS L1000 Chem Pert Consensus Sigs
Set type: genes differentially expressed after treatment with a drug or compound
Resource: https://maayanlab.cloud/sigcom-lincs/#/Download

Up-regulated or higher (247):
AASDHPPT ACP5 ADAT1 ADGRG2 ADIRF ALCAM ALG5 ALOX5AP AMIGO2 ANPEP ANXA1 AP1S1 ARPC3 ARPC5 ATG5 BANK1 BEX3 BID BIRC3 BIRC5 C3 CA2 CAMK2N1 CAPZA2 CASP7
CAV1 CCNB1 CD40 CD52 CD69 CDC20 CDC42 CDKN3 CHEK2 CHN1 CIAO2B CKS1B CKS2 CLC CLCA1 CLDN7 CLDND1 CLEC11A CLIC5 CNN2 COL6A1 COMMD10 COMMD8 CPA3 CPB1
CRIP2 CRYAB CSTA CXCL13 CXCL6 CXCL8 CYB5R4 CYP4B1 CYTIP DAXX DCK DCTPP1 DENND1B DHRS9 DKK3 DMAC2L DNAJB9 DOCK4 DSE EEF1A2 EGR2 ERP44 EVI2A EXOC5 F3
FABP5 FAR2 FAS FEZ1 FGFR2 FHL1 FRZB FSCN1 GALNT3 GALNT6 GASK1B GCA GEMIN2 GGH GINS2 GLIPR1 GMFB GOLT1B GPM6B GPR37 GSTO1 GTF2E1 GTPBP8 GYPC HBB
HBD HGF HIGD1A HILPDA HMBS HOPX HSPA8 ID1 ID3 IFNGR1 IGFBP2 IGFBP4 IL13RA2 IL1R1 IL1R2 IL32 ITGAE ITM2C JPT1 KLRB1 KRT13 KRT18 KRT19 KRT20 LEFTY1
LPAR1 LPL LSM1 LSM5 LTB LTF LXN LY96 LYPLA1 LYZ MAD2L1 MALL MAOA MB MCL1 METRN MEX3D MMD MMP19 MMP9 MPO MRPL13 MRPL15 MRPS33 MT1E
MT1F MT3 MTMR6 MYBL1 MYL12B MYL2 MYOM2 NAT1 NETO2 NIF3L1 NLRP2 NNMT NRP1 NT5E NUP37 OLFM4 OLFML3 PADI2 PAPSS2 PCLAF PCNA PCSK6 PDCD10 PEA15 PEX2
PLGRKT PLK1 POLE2 PRDX2 PRKAR2B PRR15L PSAT1 PSMA2 PSMA6 PTS PUDP PXMP2 RAB13 RAB5C RAMP1 RARRES2 RASSF2 RBP1 RCN2 RGCC RNASE1 RPS6KA2 RSL24D1 S100A10 S100P
SAMSN1 SDC4 SDHD SEL1L3 SELENOP SERPINE2 SGPP1 SLA SLC26A3 SLC30A1 SLN SMAGP SNRPB SNRPD2 SNRPG SPINK4 SRGN STK17A SYBU TAGLN2 TCF21 TFRC TGFBR2 TGIF1 THY1
THYN1 TIMM8B TM6SF1 TMEM100 TMEM14B TMEM267 TMEM47 TMEM50B TMEM70 TNFAIP6 TPBG TPM4 TPRKB TRHDE TSPAN13 TXNDC9 TYROBP UPP1 UQCR11 ZG16 ZNF32 ZNF586

Down-regulated or lower (247):
MYOF, SRRM2, TRIM44, KDM3A, WWOX, SON, NRN1, AHI1, SLC6A14, NDRG1, RAG1, JUND, SUCO, ALDH3A2, THOC2, HOXC6, ST6GALNAC2, SPATA20, GNA11, IGFBP1, SORBS1, ZZEF1, CRTAC1, KIF5B, UPF1,
IGSF3, HOOK2, CDK5RAP3, BMI1, AKAP12, COL15A1, SQLE, MAST4, OGA, SMARCA1, PNISR, ORAI3, C1QTNF3, NEK9, DEGS1, DMXL2, CCNL1, PIEZO2, COL9A2, GAS1, BCLAF1, RETREG2, AGAP1, ZC3H7A, PDGFRL,
DPP4, C2CD5, ARAP1, EPB41L2, RBBP6, USP47, ACSL3, CP, PLXDC1, GALNT2, EIF4G3, GLUD1, OAS1, HSPA1A, APOD, PHIP, YME1L1, SERPINI1, PRP4K, RBPMS, BAZ2B, CRISP3, ARID4B, SHTN1, SFRP1,
TNK2, CELF2, PROS1, GPATCH8, PSCA, SLC25A36, CITED1, ADRB2, MYH10, DNMBP, HNRNPA3, PER3, CSRP2, NAV2, NINL, SRC, ERBB2, PDHX, VNN1, SOX11, PRUNE2, CSGALNACT1, SRSF11, TOP2B, VPS13B,
RSRC2, AKR1C2, NISCH, DCT, DNAJB2, SFTPA2, CAPN3, MYO6, FMO2, MYB, LGR5, BBS1, PEG10, SERTAD2, PER2, IRF4, CLGN, KLK11, UBA7, IKZF1, KIF2C, AHCYL1, ELOVL5, SLTM, LPIN1,
NUMA1, LPP, TTC39A, FUS, POSTN, ANKRD10, PIK3C2B, TIMP3, FAM117A, INPPL1, ARGLU1, FOXJ3, MYLIP, PMEL, SETD2, ATP2B4, JMJD1C, MICAL1, COL7A1, KANK2, POLG2, ASPN, EIF3A, CYP1B1, SNRNP200,
SCRIB, BRD2, ALDH8A1, MAMLD1, ENO2, NBPF10, HLA-DQA1, SRSF5, PRDX1, NUPR1, AKR1C1, LSS, ATP1A1, IGFBP5, NVL, BTG2, SCD, PIM1, ANKRD17, GAPDH, SAFB2, PLOD2, GOLGA8A, LUC7L3, PPL,
MLANA, F5, TNFSF10, GPC3, NCOA2, SEC31A, SPTBN1, CMTR1, ARL8B, CPS1, E2F2, PBRM1, CD38, ABCB6, WDR6, IRS1, TOX3, HOXC10, FGG, KLHL24, FMO1, MED1, PFKL, CX3CR1, CDC16,
UPF3A, BRD8, ZSWIM8, AGO3, AHNAK2, TRIO, MEIS2, JUNB, NR3C1, OSBPL10, CPSF1, TYR, SLC47A1, ODAM, PCGF2, USP7, SPOCK1, PILRB, SCUBE2, GREB1, DVL3, TGFBR3, KANK1, DYNC1H1, LEF1,
SPP1, PNN, ACSL1, CLCN7, PCP4, ZC3H11A, EXOC7, SF3B1, PDZRN3, EFNB2, APOA2, CES1, UPF3B, SLC16A6, TCFL5, AEBP1, STK26, TFF1, NPIPA1, SNRNP70, HLA-DPB1, PALMD
